Organism: Homo sapiens
Source: Harmonizome dataset Tahoe Therapeutics Tahoe 100M Perturbation Atlas
Set type: drug perturbation
Association: gene-drug perturbation associations by differential expression of gene following drug perturbation
Measurement: gene expression by RNA-seq

Increased expression (100):
- COL6A3 (collagen type VI alpha 3 chain)
- MYH9 (myosin heavy chain 9)
- VEGFA (vascular endothelial growth factor A)
- TRIO (trio Rho guanine nucleotide exchange factor)
- PLEC (plectin)
- EEF2 (eukaryotic translation elongation factor 2)
- NDRG1 (N-myc downstream regulated 1)
- CADM1 (cell adhesion molecule 1)
- BHLHE40 (basic helix-loop-helix family member e40)
- TNIP1 (TNFAIP3 interacting protein 1)
- FNDC3B (fibronectin type III domain containing 3B)
- ATP13A3 (ATPase 13A3)
- CDH13 (cadherin 13)
- SPOCK1 (SPARC (osteonectin), cwcv and kazal like domains proteoglycan 1)
- NAV2 (neuron navigator 2)
- SOD2 (superoxide dismutase 2)
- KCNMA1 (potassium calcium-activated channel subfamily M alpha 1)
- ANKRD11 (ankyrin repeat domain 11)
- NAMPT (nicotinamide phosphoribosyltransferase)
- APP (amyloid beta precursor protein)
- JARID2 (jumonji and AT-rich interaction domain containing 2)
- UBR5 (ubiquitin protein ligase E3 component n-recognin 5)
- CALR (calreticulin)
- FLNA (filamin A)
- CAMTA1 (calmodulin binding transcription activator 1)
- ZFAND3 (zinc finger AN1-type containing 3)
- RAD21 (RAD21 cohesin complex component)
- HIVEP2 (HIVEP zinc finger 2)
- FMNL2 (formin like 2)
- SPTBN1 (spectrin beta, non-erythrocytic 1)
- ARRDC3 (arrestin domain containing 3)
- WSB1 (WD repeat and SOCS box containing 1)
- PTK2 (protein tyrosine kinase 2)
- RPL3 (ribosomal protein L3)
- CD44 (CD44 molecule (IN blood group))
- ZNF292 (zinc finger protein 292)
- HNRNPA1 (heterogeneous nuclear ribonucleoprotein A1)
- RACK1 (receptor for activated C kinase 1)
- PPP2R2A (protein phosphatase 2 regulatory subunit Balpha)
- ANXA2 (annexin A2)
- SMAD3 (SMAD family member 3)
- ICAM1 (intercellular adhesion molecule 1)
- QKI (QKI, KH domain containing RNA binding)
- PDE10A (phosphodiesterase 10A)
- RASA2 (RAS p21 protein activator 2)
- MED15 (mediator complex subunit 15)
- HYCC1 (hyccin PI4KA lipid kinase complex subunit 1)
- GRB10 (growth factor receptor bound protein 10)
- MACF1 (microtubule actin crosslinking factor 1)
- NFE2L1 (NFE2 like bZIP transcription factor 1)
- RBFOX2 (RNA binding fox-1 homolog 2)
- TFG (trafficking from ER to golgi regulator)
- CANX (calnexin)
- RND3 (Rho family GTPase 3)
- SLC39A14 (solute carrier family 39 member 14)
- TNS1 (tensin 1)
- KLF7 (KLF transcription factor 7)
- PJA2 (praja ring finger ubiquitin ligase 2)
- LPP (LIM domain containing preferred translocation partner in lipoma)
- PTP4A2 (protein tyrosine phosphatase 4A2)
- MRTFA (myocardin related transcription factor A)
- SHB (SH2 domain containing adaptor protein B)
- EIF3E (eukaryotic translation initiation factor 3 subunit E)
- UBR4 (ubiquitin protein ligase E3 component n-recognin 4)
- PTMA (prothymosin alpha)
- HOOK2 (hook microtubule tethering protein 2)
- EEF1A1 (eukaryotic translation elongation factor 1 alpha 1)
- YWHAQ (tyrosine 3-monooxygenase/tryptophan 5-monooxygenase activation protein theta)
- HNRNPA2B1 (heterogeneous nuclear ribonucleoprotein A2/B1)
- HSPA8 (heat shock protein family A (Hsp70) member 8)
- YBX1 (Y-box binding protein 1)
- COL5A1 (collagen type V alpha 1 chain)
- ELL2 (elongation factor for RNA polymerase II 2)
- PPP1R15A (protein phosphatase 1 regulatory subunit 15A)
- FLNB (filamin B)
- AHDC1 (AT-hook DNA binding motif containing 1)
- ZMIZ1 (zinc finger MIZ-type containing 1)
- CCNY (cyclin Y)
- GBE1 (1,4-alpha-glucan branching enzyme 1)
- STK10 (serine/threonine kinase 10)
- ADAM17 (ADAM metallopeptidase domain 17)
- HIPK2 (homeodomain interacting protein kinase 2)
- TNFRSF10B (TNF receptor superfamily member 10b)
- COPA (coat protein complex I subunit alpha)
- PACSIN2 (protein kinase C and casein kinase substrate in neurons 2)
- DYRK1A (dual specificity tyrosine phosphorylation regulated kinase 1A)
- HUWE1 (HECT, UBA and WWE domain containing E3 ubiquitin protein ligase 1)
- TRAM2 (translocation associated membrane protein 2)
- FAT1 (FAT atypical cadherin 1)
- HMGB2 (high mobility group box 2)
- HNRNPU (heterogeneous nuclear ribonucleoprotein U)
- IL6ST (interleukin 6 cytokine family signal transducer)
- TMED9 (transmembrane p24 trafficking protein 9)
- LHFPL2 (LHFPL tetraspan subfamily member 2)
- DENND5A (DENN domain containing 5A)
- WTAP (WT1 associated protein)
- MARCHF6 (membrane associated ring-CH-type finger 6)
- PPP6R3 (protein phosphatase 6 regulatory subunit 3)
- RERE (arginine-glutamic acid dipeptide repeats)
- GNB1 (G protein subunit beta 1)

Decreased expression (100):
- VIM (vimentin)
- SPARC (secreted protein acidic and cysteine rich)
- GAPDH (glyceraldehyde-3-phosphate dehydrogenase)
- IGFBP3 (insulin like growth factor binding protein 3)
- MT2A (metallothionein 2A)
- SERPINE1 (serpin family E member 1)
- COL1A1 (collagen type I alpha 1 chain)
- COL1A2 (collagen type I alpha 2 chain)
- HSPA5 (heat shock protein family A (Hsp70) member 5)
- LOX (lysyl oxidase)
- TPM4 (tropomyosin 4)
- TMSB10 (thymosin beta 10)
- PLOD2 (procollagen-lysine,2-oxoglutarate 5-dioxygenase 2)
- MAP1B (microtubule associated protein 1B)
- ZBTB20 (zinc finger and BTB domain containing 20)
- LDHA (lactate dehydrogenase A)
- CYB5R3 (cytochrome b5 reductase 3)
- CXCL8 (C-X-C motif chemokine ligand 8)
- TIMP1 (TIMP metallopeptidase inhibitor 1)
- FTL (ferritin light chain)
- TAPBP (TAP binding protein)
- HSP90AA1 (heat shock protein 90 alpha family class A member 1)
- TIMP3 (TIMP metallopeptidase inhibitor 3)
- EDIL3 (EGF like and discoidin domains 3)
- POSTN (periostin)
- MYADM (myeloid associated differentiation marker)
- FBN1 (fibrillin 1)
- UBC (ubiquitin C)
- ALCAM (activated leukocyte cell adhesion molecule)
- LIMS1 (LIM zinc finger domain containing 1)
- POTEF (POTE ankyrin domain family member F)
- EGR1 (early growth response 1)
- MARCKS (myristoylated alanine rich protein kinase C substrate)
- IER3 (immediate early response 3)
- HLA-A (major histocompatibility complex, class I, A)
- ARF4 (ARF GTPase 4)
- DSTN (destrin, actin depolymerizing factor)
- VCAN (versican)
- AXL (AXL receptor tyrosine kinase)
- ECE1 (endothelin converting enzyme 1)
- BSG (basigin (Ok blood group))
- LMAN1 (lectin, mannose binding 1)
- TMEM158 (transmembrane protein 158)
- GOLGB1 (golgin B1)
- VDAC1 (voltage dependent anion channel 1)
- CAV1 (caveolin 1)
- GLIS3 (GLIS family zinc finger 3)
- PHLDA1 (pleckstrin homology like domain family A member 1)
- CALM1 (calmodulin 1)
- FN1 (fibronectin 1)
- PFN1 (profilin 1)
- PARP14 (poly(ADP-ribose) polymerase family member 14)
- WASF2 (WASP family member 2)
- DLG1 (discs large MAGUK scaffold protein 1)
- IL6 (interleukin 6)
- PABPC1 (poly(A) binding protein cytoplasmic 1)
- SMC4 (structural maintenance of chromosomes 4)
- MBD5 (methyl-CpG binding domain protein 5)
- IFITM3 (interferon induced transmembrane protein 3)
- SH3BGRL3 (SH3 domain binding glutamate rich protein like 3)
- MAGI2 (membrane associated guanylate kinase, WW and PDZ domain containing 2)
- F3 (coagulation factor III, tissue factor)
- ATP5F1B (ATP synthase F1 subunit beta)
- RTN4 (reticulon 4)
- MAP1LC3B (microtubule associated protein 1 light chain 3 beta)
- MT1X (metallothionein 1X)
- SPDYA (speedy/RINGO cell cycle regulator family member A)
- LTBP1 (latent transforming growth factor beta binding protein 1)
- ANKRD12 (ankyrin repeat domain 12)
- LGALS1 (galectin 1)
- SLC38A2 (solute carrier family 38 member 2)
- MAML2 (mastermind like transcriptional coactivator 2)
- TUBA1B (tubulin alpha 1b)
- SEC24A (SEC24 homolog A, COPII component)
- S100A6 (S100 calcium binding protein A6)
- RPS19 (ribosomal protein S19)
- UQCRB (ubiquinol-cytochrome c reductase binding protein)
- YWHAZ (tyrosine 3-monooxygenase/tryptophan 5-monooxygenase activation protein zeta)
- SCFD2 (sec1 family domain containing 2)
- RPL27A (ribosomal protein L27a)
- TGFBI (transforming growth factor beta induced)
- RPLP2 (ribosomal protein lateral stalk subunit P2)
- RPS16 (ribosomal protein S16)
- COL3A1 (collagen type III alpha 1 chain)
- RPLP1 (ribosomal protein lateral stalk subunit P1)
- PKM (pyruvate kinase M1/2)
- FOSB (FosB proto-oncogene, AP-1 transcription factor subunit)
- EGFR (epidermal growth factor receptor)
- HSP90AB1 (heat shock protein 90 alpha family class B member 1)
- SKAP2 (src kinase associated phosphoprotein 2)
- CCND1 (cyclin D1)
- NRP1 (neuropilin 1)
- ACTR2 (actin related protein 2)
- RPS14 (ribosomal protein S14)
- YIPF5 (Yip1 domain family member 5)
- CTSD (cathepsin D)
- PTPN14 (protein tyrosine phosphatase non-receptor type 14)
- MBNL1 (muscleblind like splicing regulator 1)
- IFI6 (interferon alpha inducible protein 6)
- PERP (p53 apoptosis effector related to PMP22)

Set: Cyclosporin A_HS-578T
Cyclosporin A perturbation in HS-578T cell line (Tahoe Therapeutics)
